# LJP007 A549 24H-PD-0325901-3.33

Organism: Homo sapiens
Source: Enrichr library LINCS L1000 Chem Pert
Set type: genes differentially expressed after treatment with a drug or compound
Resource: https://clue.io/

Up-regulated or higher (32):
- RETREG1 (reticulophagy regulator 1)
- CALML4 (calmodulin like 4)
- EIF1AY (eukaryotic translation initiation factor 1A Y-linked)
- TPM2 (tropomyosin 2)
- ERBB2 (erb-b2 receptor tyrosine kinase 2)
- RFX5 (regulatory factor X5)
- CAPG (capping actin protein, gelsolin like)
- ME1 (malic enzyme 1)
- SULT1A1 (sulfotransferase family 1A member 1)
- PBXIP1 (PBX homeobox interacting protein 1)
- DNAJB2 (DnaJ heat shock protein family (Hsp40) member B2)
- HMGCS1 (3-hydroxy-3-methylglutaryl-CoA synthase 1)
- SERPINE1 (serpin family E member 1)
- GADD45B (growth arrest and DNA damage inducible beta)
- CCNG2 (cyclin G2)
- HSPB8 (heat shock protein family B (small) member 8)
- PYCARD (PYD and CARD domain containing)
- KDM5D (lysine demethylase 5D)
- PLCB4 (phospholipase C beta 4)
- NREP (neuronal regeneration related protein)
- CD99 (CD99 molecule (Xg blood group))
- AKR1C3 (aldo-keto reductase family 1 member C3)
- CKB (creatine kinase B)
- COL1A1 (collagen type I alpha 1 chain)
- PDLIM1 (PDZ and LIM domain 1)
- CLU (clusterin)
- OPTN (optineurin)
- SOX4 (SRY-box transcription factor 4)
- HMOX1 (heme oxygenase 1)
- SHTN1 (shootin 1)
- GSTA1 (glutathione S-transferase alpha 1)
- SPARC (secreted protein acidic and cysteine rich)

Down-regulated or lower (39):
MLPH, SOX9, SPRY2, CLC, TM4SF1, DUSP4, ST3GAL5, EIF5A, RPS2, SLC4A4, MPO, RGS2, DEFA4, PHLDA1, CXCL5, ETV1, CRISP3, PSAT1, POLR1G, YKT6, TMEM158, TIPIN, CXCL1, CXCL8, NR2F1,
RAP1GAP, RRM2, CCND1, CDC25A, RHOBTB3, DTL, PLAT, LCN2, STX1A, PRG2, ID1, SHCBP1, PTPN12, ARL4C
